Organism: Homo sapiens
Source: Harmonizome dataset LINCS L1000 CMAP CRISPR Knockout Consensus Signatures
Set type: gene perturbation
Association: gene-gene associations by differential expression of gene A following perturbation of gene B
Measurement: gene expression by L1000 assay

Increased expression (250):
DNAJA3, IFI6, HOPX, CA2, GNAS, CXCL13, HSPA1A, GSTM3, MT1E, PDGFC, CHIC2, ASS1, MT1F, CXCL14, MT1M, TFPI, CD36, PCK1, LSM5, LYPD1, SPRED2, BST2, MT1G, HSD17B2, VCAM1,
PLAAT3, MT1X, LGALS13, HNMT, LGALS4, TSPAN13, SLC30A1, FABP1, MT1H, AGT, MIR22HG, RNASE1, WTAP, ITGAV, LPAR1, TIMM22, LRRC17, MOSPD1, LCP1, SEC24A, FTH1, IFI27, SCRG1, DYNLT1, RPS27L,
TNFRSF12A, PPIC, PBLD, MT2A, UFM1, CFB, PITX3, ANXA4, TGFB3, THBS1, TMEM59, MAF, SMPDL3A, ISG15, GPX3, IL1RN, TAGLN2, SLC26A3, FABP4, AMDHD2, MT1HL1, PDLIM1, S100A10, TM4SF4, CXCL10,
PLA2G2A, NMU, PRKAR2B, NPY1R, SNX3, MET, APOB, EIF5, F2RL1, MDK, NXT2, STK17A, GPR137B, MARCKSL1, CCNG2, H2AC6, ENPP1, MAP1LC3B, TPP1, RSAD2, IL32, CYB5A, CTSA, CXCL8, SLC1A1,
SIKE1, AADAC, AMIGO2, LYRM4, BEX3, GUK1, S100A14, SUPV3L1, TRIM8, ZNHIT1, IFI35, SLC25A15, ASNS, RAP1B, SAR1B, SST, GABARAPL2, SDC4, TM4SF1, SKP1, PDZK1, TMEM165, GALNT1, MXI1, TNFAIP6,
GADD45A, SLC25A16, PLAAT4, PPA1, ADRA2A, MTTP, ERGIC2, HSPB8, GPX1, SMAD3, INPP4B, ECM1, EGR3, ADO, PHTF2, WT1, SPINK4, IFIT1, UROD, ATF3, CNIH1, SERPINH1, CCNI, HBD, JCHAIN,
P4HA1, PRSS3, APOA1, SELENOP, CEL, ZG16, RHOC, UQCR11, NOTCH2NLA, KRT8, ARID4A, SURF1, ZFAND6, CAPZA2, GREM1, GATA6, GLUD1, SDF4, TSPAN8, ARPC1A, RHOD, IFI30, NPC2, PLK2, XPNPEP1,
GLA, MCL1, SLC39A14, ATP6V1D, EIF5A, SLC38A4, IFIT2, TMED5, ARPC4, PRDX6, ITM2B, CDO1, PPP2R3C, QSOX1, DIPK1A, CASP8, TES, DNAJB2, MCUR1, CCL19, CCL2, MAP3K7CL, ATOX1, TNFRSF10B, AQP1,
LIMS1, UGT2A3, MINPP1, CTSG, HINT1, PPBP, UBE2D3, SLC2A1, CYTH1, PHLDA2, CHI3L1, PDGFA, ADIRF, KCNE4, PPIF, CD52, IFITM3, AREG, LDHA, PTP4A1, LGALS2, PTPRK, RAB13, ZNF410, IRF7,
RAPGEF2, G0S2, NUTF2, RAB29, VAMP8, ZNF281, RARRES2, SQSTM1, AKAP7, CASP7, LUM, LAMTOR3, ADH5, BIRC2, MEP1A, CNIH4, PSMA6, CXCL2, FRS2, LYPLA1, PXDC1, EIF1AY, COXFA4, PGRMC2, OSBPL8

Decreased expression (249):
HERPUD1, MYO5C, ASCL1, MAP2K6, PTPRN2, NDRG1, IDH2, NEBL, WFDC2, PROM1, CHGB, GABRP, SNX7, XIC, SFRP1, LGR5, CTSZ, SRC, NTS, RRS1, ASRGL1, QPCT, GPM6B, PCDH9, FAM107A,
MUC4, ARID1A, HIP1, MUC16, NR2F2, MMP12, COL1A2, INSR, AKT3, ADGRL2, BHLHE41, MGP, DLST, CXCL5, PACSIN3, MAGEA3, COG7, PRAME, SCNN1A, PRUNE2, PDHX, CALB1, PRPF8, S100A9, RARRES1,
ZNF331, HOXC6, MAL, NME4, NFASC, PODXL, ALDH1A1, CHST1, S100P, TARBP1, HNRNPA0, CLDN10, AURKB, FKBP5, FLNA, LIG1, FMO2, LZTS3, LRP5, B3GNT2, MMP7, SYT1, TRIP13, EIF4G1, NELL2,
HS2ST1, FOXC1, DHRS3, SLC1A5, SCD, PTCH1, PAPSS1, SREBF1, SERPINB3, STXBP2, SPRY2, UBR5, CYP24A1, DDHD2, IPO13, PDZRN3, GRIA2, ALDH3A1, MZB1, KIF11, HACD3, ZC2HC1A, GNA11, SNRNP70, DDR2,
NFATC3, KMT2A, FAIM, MKI67, LTF, TRIM29, BUB1, VLDLR, IRS2, CSGALNACT1, FADS1, IRF4, DPYD, TCN1, TOP2A, CARMIL1, PCP4, SORBS2, TMEM214, SLC5A6, AKAP1, LMNB1, TLR5, KCTD12, FHOD3,
KIF5C, BCLAF1, MSH6, LCN2, HYOU1, CDK5RAP3, S100A7, MCF2L, LY6D, MLXIP, F3, SLC26A2, AGPAT5, NDRG2, TNFAIP2, SRSF1, KCNN4, B4GALT6, MAGEA12, CAPN6, SLC2A3, KIF14, CCND1, ETS1, TACSTD2,
CHEK1, HDAC6, MSH2, ITPR1, SPINT2, SOSTDC1, MAP1B, TGFBR2, IMMT, BMP6, MDFIC, KIF15, TESC, FZD6, CDC42EP3, PBX3, PADI2, NRN1, TRIM44, IRF6, CTBP2, LYN, MYBL2, HCLS1, FTO,
PARM1, MAN1A1, PLCB1, STEAP1, FAM171A1, TIMELESS, LMNB2, FLI1, ATXN7L3B, ENO2, GLI2, CUEDC1, ANXA6, EFNA5, NRXN3, CREB3L2, RAPSN, SMC1A, PSCA, OLFM1, PCNT, ACSL1, PTPRM, SPC25, SRRM2,
RNF130, SPAG1, OCA2, ST6GAL1, FLOT2, LSS, ETV1, CUX1, ERAP2, DMD, PPM1H, RAD51AP1, SGPP1, SDC2, MEIS2, CACNA2D2, KIF20A, TPBG, SRPRA, TRIM28, WDR6, CEP55, NCOA1, TP63, KRT23,
THSD7A, KRT81, NCAPH, CHD9, LEFTY1, TNS1, HLA-DQA1, CCR2, SYNE2, COL6A1, GYS1, CKAP5, GAB2, NLGN4X, SERPINB4, BRD2, ZBTB16, FANCL, KCNK3, ADCY2, SCD5, UBE2J1, NCALD, CAVIN1

Set: SLC6A4
solute carrier family 6 (neurotransmitter transporter), member 4. This gene encodes an integral membrane protein that transports the neurotransmitter serotonin from synaptic spaces into presynaptic neurons. The encoded protein terminates the action of serotonin and recycles it in a sodium-dependent manner. This protein is a target of psychomotor stimulants, such as amphetamines and cocaine, and is a member of the sodium:neurotransmitter symporter family. A repeat length polymorphism in the promoter of this gene has been shown to affect the rate of serotonin uptake and may play a role in sudden infant death syndrome, aggressive behavior in Alzheimer disease patients, and depression-susceptibility in people experiencing emotional trauma. [provided by RefSeq, Jul 2008] (NCBI Entrez Gene Database, 6532)
Link: https://ncbi.nlm.nih.gov/gene/6532
